# NTRK1 knockdown 96h HT29

Organism: Homo sapiens
Source: Enrichr library L1000 Kinase and GPCR Perturbations
Set type: genes differentially expressed after knockdown, knockout, mutation or overexpression of the named gene
Resource: https://clue.io/

Up-regulated or higher (300):
ACOT8, ACOXL, ADAMTSL4, ADGB, ADGRV1, AGBL3, AGFG2, ALMS1, ALOXE3, ANGEL2, ANKMY1, ANKRD36BP2, AP4E1, ARFGEF2, ARMC8, ASIP, ATF5, ATF7IP, ATP6V0A2, ATXN3, ATXN3L, ATXN7L1, BAZ2B, BLZF1, BPESC1,
BRD7P3, BTRC, CACFD1, CASP10, CCDC144A, CCDC82, CCL25, CCNJ, CCT8L2, CDC14A, CDY1, CEP135, CFAP43, CFAP68, CHRNB4, CLCA3P, CLDN14, CNNM2, COL14A1, COLQ, CPVL, CSTF1, CTAGE1, CYSLTR1, DCAF13,
DCC, DCTN1, DDR1-DT, DDX27, DDX4, DKFZP434C153, DKK2, DNAJC28, DNASE1L2, DOP1A, DPY19L1P1, DSTYK, EDA, EDDM3A, EEF1A1, EEF1G, EFNB1, EMC3, ERC1, EVI5, EXOSC7, FAM224A, FASTKD2, FBXO4, FCGR1A,
FDPS, FOXD3, GAN, GARNL3, GCM2, GFM1, GLP2R, GNAT3, GNGT1, GNL3LP1, GPR85, GPX5, GRTP1, GSTCD, H2BC11, HCRTR1, HEMK1, HES2, HOXD9, HR, HTN1, ID2B, IFNA2, IFNA6, IKZF4,
IL23A, INO80D, IP6K2, ITGB1, ITPKC, IVD, JAK3, KCNAB3, KIF3C, KLHL18, KLHL20, KLHL21, KPLCE, KPTN, KRT19P2, KRTAP4-7, L3MBTL1, LINC00588, LINC00837, LINC01558, LINC01565, LINC01587, LINC01711, LINC03124, LOC100127886,
LOC100130741, LOC100287483, LOC57399, LPAR4, LRP10, MAB21L4, MAGIX, MAPK13, MCF2, MCF2L2, MCOLN1, MED9, MGC13053, MMP1, MMP27, MMUT, MNAT1, MON1B, MORC1, MROH9, MYLK, N4BP2L2, N4BP2L2-IT2, NAGLU, NME6,
NOX3, NPHP1, NPVF, NPY2R, NR6A1, NRDE2, NUDT9, OPRM1, OR2F2, OR2J2, OR7E87P, P2RX3, PARD6B, PARP11, PCDH1, PCDH11X, PCDHA2, PCDHA9, PCDHGA11, PDC, PEX7, PHF20L1, PIGC, PIN4, POFUT2,
POLD4, POU3F1, PPEF2, PPIA, PPP2R5B, PRMT8, PRX, PSG1, PSMB1, PSMD4, PTH, PURG, PXMP4, RAB11FIP2, RAB40A, RAB9BP1, RAD21L1, RAE1, RARS2, RASAL2, RAVER2, RBM34, REPS1, RERE, RFX3,
RHOD, RPL13A, RPL23A, RPL24, RPL27, RPL32, RPL41, RPL5, RPL7, RPL9, RPS10, RPS12, RPS13, RPS15, RPS16, RPS18, RPS19, RPS20, RPS23, RPS27, RPS29, RPS3, RPS3A, RPSA, RTF2,
SARDH, SAYSD1, SCAND2P, SEMA3D, SHH, SHPK, SIGLEC8, SIRT4, SLC11A2, SLC14A2, SLC15A1, SLC16A10, SLC25A31, SLC49A3, SLC4A10, SLC4A5, SLC68A1, SLC6A2, SLC6A20, SLC9A8, SLIT3, SPACA1, SPATA31C2, SPICE1, SPO11,
SPOP, SSTR1, ST8SIA3, STAM2, STAMBPL1, STAP2, TACR1, TAS2R14, TAS2R9, TBC1D22B, TBC1D2B, TBX1, TDRKH, TEX12, THAP3, THAP9, TIGD6, TLX2, TMEM156, TMEM208, TMPRSS15, TP53AIP1, TPT1, TREH, TRMO,
TRMT9B, TTC22, TTLL5, TULP1, TUSC2, UFC1, UNC93A, USH2A, VHL, VPS50, VPS53, XYLB, ZNF117, ZNF157, ZNF224, ZNF225, ZNF3, ZNF343, ZNF493, ZNF518A, ZNF571, ZNF674, ZNF780B, ZNF813, ZSWIM1

Down-regulated or lower (300):
AARS1, ABCC8, ABCF2, ACR, ACVR1B, ADAM19, ADCY8, ADGRE3, AFF2, AGAP2, AKAP5, AKAP6, ALOX15, AMELY, AMOT, ANK1, ANKLE2, ANKS1B, APAF1, APC2, API5, ARHGAP26, ARHGEF11, ARHGEF17, ARL2BP,
ARMC6, ARMCX4, ATF7, AUNIP, AVPR1A, BAZ2A, BCL2L11, BIRC5, BORA, BRF1, BUB1, C13ORF41, C5AR2, CABP2, CACNB4, CACNG3, CADM3, CAMK2B, CANX, CARS1, CAST, CCDC15, CCNA2, CD300C, CDC20,
CDC25A, CDC25B, CDC42EP4, CDC6, CDCA3, CDCA8, CEMP1, CENPO, CFAP74, CFL1, CHAF1A, CHRNA6, CNGB1, CNGB3, CNKSR2, CORT, COX10, CPNE6, CRACDL, CRKL, CRYGC, CTCF, DCAF15, DDX19A, DIAPH2-AS1,
DLGAP2, DNM1, DPF1, DSCC1, E2F1, ECH1, EIF4ENIF1, ELK1, ELK4, EMILIN2, ENTREP2, ETV3, EXOC2, FABP2, FAM131B, FAM66D, FANCC, FLOT1, FOXE3, FOXM1, FOXN3-AS2, FPR2, FRMD8, FRS3, FTSJ1,
GABRA3, GAPDH, GEMIN8, GIT2, GJA9, GLE1, GNAO1, GNAT2, GP6, GPATCH4, GPC1, GPR12, GRM1, GRM7, GSTM2, GTSE1, GUCA1B, H2AP, HCN2, HJURP, HMCES, HOXB3, HOXB8, HPCAL4, HROB,
HSPA8, HTR3B, IGHG1, IL1RAPL2, IRAK3, ITGB3, KCNJ14, KIAA0319, KIAA0509, KIF2A, KIFC1, KIR2DL4, KIR3DX1, KNOP1, KRT37, KRTAP5-9, LILRA1, LILRA2, LMNB1, LOC100129648, LOC100131825, LOC400084, LOC440792, LPAL2, LRRC37BP1,
LSM12, LYRM9, LYZL6, MAPK11, MBOAT7, MED25, MOGAT2, MPL, MRPL19, MRPS27, MS4A5, MSH6, MTHFR, MTMR10, MTNR1A, MTOR, MTUS2, MYBL2, MYO7B, NCAPG2, NCAPH, NCOR1, NCR1, NCR2, NEK2,
NFKB2, NFKBIB, NKX3-1, NPEPPS, NRXN1, NTN3, NUP50, OSBP, OSM, OTUD7B, OXSR1, PAK2, PBX2, PCBD1, PCDHGA9, PCSK7, PDE1C, PDE6A, PDGFB, PDHA2, PHF2, PHF24, PHF8, PHGDH, PKD2L2,
PKMYT1, PLK4, PML, POLD3, PPP1R26, PRDM10, PRDM11, PRDM9, PREX2, PRICKLE3, PRPF31, PSME1, PSME2, PSME3IP1, PTPN9, PTPRJ, PWP1, PXN, RABL3, RAC3, RAD51, RARB, RBBP9, RCE1, RGR,
RHEB, RITA1, RNF31, ROCK1, RPL30, S100A6, SAFB2, SART3, SBF1, SCUBE3, SENP5, SERGEF, SHMT2, SIX6, SLC11A1, SLC19A4P, SLC22A14, SLC22A2, SLC30A4, SLC34A1, SLITRK2, SMARCC2, SMC4, SMCHD1, SNPH,
SNX15, SPI1, SPRED2, SRRM1, ST3GAL4, STK24, STX11, STX2, SUGP2, SYN3, SYT5, TAAR3P, TACC3, TACR3, TAS2R4, TBC1D29P, TBX5, TBX6, TCERG1, TDRD1, TECTA, TFDP1, THSD4, TIMELESS, TJP1,
TMED7, TMEM143, TNFRSF21, TNNI3K, TOP3A, TP73, TPSG1, TRIM3, TRPC3, TRPM3, TUBB1, UBAC1, UCP1, UIMC1, USP2, VIPR2, WIPF1, XRCC1, YY2, ZFP37, ZFR2, ZMIZ1, ZNF221, ZNF467, ZNF639
